TGFBR1 knockdown 96h MCF7
Homo sapiens, Enrichr library L1000 Kinase and GPCR Perturbations

Set type: genes differentially expressed after knockdown, knockout, mutation or overexpression of the named gene
Resource: https://clue.io/

Up-regulated or higher (300):
SPAG11B, EPB41L4A-DT, LRPAP1, LOC647070, NDUFA2, MRPS18C, CLEC1B, SOCS3, TNR, EDN3, CLCN6, ZNF770, CDKL3, OR2B2, LLPH, LRAT, RABL3, GFOD3P, PRM2, RBM26, RPGRIP1, OCRL, XYLT2, PRPS1L1, AP3S2,
ADAM3A, BRDT, NOX3, SLC25A23, STARD8, RYR2, NPC1L1, TMEM11, RAB40A, ITGB1, ANKRD7, MTERF4, SLC6A16, HCRT, EPHA3, LDHAL6B, STX18, TULP1, ZNF225, XPNPEP1, ASB1, NDUFAF7, SDF4, RMND5B, NR5A2,
TEK, CLEC4M, BUD31, HOXA3, NECAB3, ZNF614, PDE7B, FOXL2, AQR, MUSK, PLAA, PHF20, PGK2, ZNF14, THSD7A, SPTLC3, SCAF8, MED16, DDX4, DYM, SLC25A31, LOC100507164, PAPOLG, LGALS14, PLSCR2,
CATSPERZ, SCAP, MAPK9, PHF14, PCDHB3, CAPN11, SLC6A2, MSH3, RFPL3S, TMEM127, NHLH2, MYCBP, CFAP74, BBIP1, NKIRAS2, PRDM2, AGFG2, NAALAD2, TSBP1, RPS16, PCSK6, SMG6, LINC00837, RP2, URB1,
CLEC16A, CRISP2, CADM4, FAM184A, KAZN, AVPR1A, CYLC1, MTNR1B, CCDC30, MTOR, LOC730227, MOS, PTENP1, IZUMO4, CETN1, ALX3, HSF2, P2RX2, SMCP, PLPP1, PCDHB6, PZP, SULT1A1, NOP14-AS1, MED7,
SLC25A42, IRGC, MORC1, PLEKHM2, REL, RARB, KDM4D, STX6, DRC11, TAS2R16, ZBTB5, ZNF132, RCVRN, SLC2A1, SLC12A4, SNAPC5, OR7C1, STIM1, ADGRV1, NTN3, RUNX1T1, CDH6, SERGEF, INPP5A, RAB40AL,
RPL11, STK11, SORT1, ZBTB40, AGRP, UBOX5, KCNC2, LPAL2, TNFRSF9, MTMR3, REEP4, SCAND2P, FBLN2, ST7L, ANKMY1, IRGQ, GPX5, PRKN, ACTL7A, TP53AIP1, PIN1P1, GPAA1, DRD3, AGGF1, COQ10B,
P2RY1, ENTREP2, SNAPC3, SBNO1, PCDHB11, CAPN10, CLIC2, GSG1, PAX8, CNGA1, PER2, TMLHE, NPY6RP, SCNN1D, EMC1, FKRP, H2BC3, MEGF8, CNR1, POLR2I, SYNJ1, CSF2RA, NPY2R, RAB28, TUSC2,
PKDREJ, RARS2, SULT1A2, PDCD2, KIAA1661, CTIF, PTPRT, KIR3DS1, MZT2B, DDO, PARK7, MAPK4, OGFOD2, INSL6, DOCK9, GAB1, PRO2964, NAA60, PLA2R1, AGRN, RPS28, MROH7, RPL23, ZNF79, TRPC3,
ACSBG2, ZBTB48, LINC01587, SHCBP1L, CMKLR2, ATP6V1D, CTDSPL, ADAMTS8, WNT2B, FBXW2, ERICH1, RPL3, B9D2, ZNF134, ADCY9, RPL13A, ZNF639, INTS11, PCDHA9, SNTG2, CST8, SPX, UST, CCT8L2, DEFB126,
DNAJC16, NCOR2, FAM224A, PIAS4, TTTY2, RBMXL2, PYGO1, RPAIN, GRK4, ATRN, VDAC1, NUS1P3, ZKSCAN5, TTC22, ACTL7B, HDDC2, MS4A5, GPR75, TNP1, VTN, ODF1, ALDOA, COL4A3, ZNF549, PRKD1,
ZNF44, ACVR1B, CACNA1G, RER1, MCF2, PCDHB12, RBM48, ARMCX4, PCDHGA11, PEF1, CACNA1D, TNP2, BRS3, CDKL2, ATP6V0E1, RAB1A, PMS2P4, LINC00588, SLC50A1, PKD2L2, GCM2, RPL24, GGCX, C1orf50, AURKAIP1

Down-regulated or lower (300):
CXCR3 TUBA1C HECW1 PHAF1 TAF1 TMEM94 IRS4 GSTCD PNMA3 WRNIP1 CFAP68 LRRC37BP1 TFAP4 FOXP3 HTR7 HNF4A DOC2B MAGEB4 FAM182B CEP97 IFNA7 OR7E87P BRD7P3 PAQR5 ELOA2
GUCA1B GSTT4 ZSWIM1 PPIA HDAC11 KCNJ5 AVPR2 IFNA8 KAT2A SHANK1 FOXL1 CIITA YIF1B BMAL1 THAP3 CDON TPT1 SUMO4 KCNJ1 TRIM3 B4GALT7 GRK1 MKRN3 ZNF221 CUL4A
RAD21L1 AZGP1P1 EFNB1 RAVER2 KIAA0586 TAS2R8 SNX29 RBM34 KIR2DL1 SIGLEC7 ADAMTS7 DCSTAMP AP1AR DUSP11 INSRR PCDHB17P MED25 S100A5 VSX1 LHCGR IMPG2 PHLDB1 MLL4 CACNB1 CCDC144A
C3orf36 LOC100131532 OR2W1 EXOC6B PCDHGB6 DLGAP2 SLC66A3 DIPK2B FLJ11710 BUB3 HRH4 OCM2 MKRN7P MPPE1 RCE1 FBXW4P1 ARHGAP33 POU6F1 RPL36AL POU2F3 SLC25A5 RBMY2FP RHO HLA-DOA USH2A
TAS2R14 PAXBP1 INTS15 ANKRD53 CCDC57 TAFAZZIN CARD10 C13ORF41 IFNA16 RAD51B PML HOXC11 SCN8A ICOSLG SLC22A7 HNRNPD OR12D2 HNRNPA1 CYP4A22 RPL10 PAX3 ZNF324 IFNA4 QPCTL VIP
CACNA1I MSL3 OR7E24 CCZ1 LDHA GNAT1 LOC100287483 SLC5A2 CSNK1G1 ART1 PPP1R3A EIF2B5 ATAD5 NUDT7 SLC22A11 HTR6 LMAN1L LIMD1 AP4E1 KCNH1 GHRH RAN GAST GJA9 PTGES3
NYX RAP2A RPL18 MAP6D1 CLCF1 NUP85 PITX3 CRHR2 OCEL1 UGP2 GJC2 ARMC7 PRO2012 TCP10L3 CNTN5 TRBC2 GOLIM4 BRF1 RBBP9 AOC4P DTX3 HAUS5 SLC25A30 SCN2B ZFP64
SLC7A10 RNF31 HOXA2 ONECUT1 ERC2-IT1 PHC3 CPNE7 DRD5 ENOPH1 TUBB7P PAX4 U2AF2 PXN ETV3 FAM66D DOC2A FSTL4 MYC IGSF9B RAD54L2 HAP1 RNASEH2B HR TSPY1 NR2F6
RARG MAML3 KSR1 HCN4 SIRT5 DIAPH3 ATP6V0A2 OPRL1 LRRC75B CYP2D6 GRM2 CHRNA6 UBE2D4 OR1F2P HNRNPH1 MMP20 MED27 AKIRIN2-AS1 CLDN14 KIR3DL1 SYPL1 DVL3 ZNF384 TRADD KCNH6
PLCB2 FBXO22 FAM204A TUBA8 CD24 DKFZP434A062 IL17A CLEC4E AMELY MRPS2 PPY2P G3BP1 SIGLEC8 RBP3 NRF1 CDK13 RGR GSN-AS1 RPS14 PLEKHG3 CHRNA4 TNK1 ELK4 ANP32CP IFNA10
VENTXP1 TUBA1B SYDE1 CCKAR GAN CCDC82 KLF17P1 SRCAP MLNR ANKS1B DIAPH2-AS1 PRIM2 CATR1 LFNG CHRNB3 LOC100505960 BRME1 TMC7 HNF1A TAAR3P GPLD1 PKN2 MASP1 SCN4A JAK3
RECQL5 NACA NME8 STX2 SPMAP2 GIPR SPTBN4 POU6F2 ALOXE3 SNX6 RPS3A MBNL1 LOC57399 HNRNPM HNRNPA3P1 ZNF154 P2RY4 RGS6 AMELX GLP1R NRIP2 PPEF2 DDR1-DT IFNA14 VAC14
